Set: CD101
Species: Homo sapiens
Database: Harmonizome dataset LINCS L1000 CMAP CRISPR Knockout Consensus Signatures
Description: CD101 molecule.  (NCBI Entrez Gene Database, 9398)
Link: https://ncbi.nlm.nih.gov/gene/9398
Set type: gene perturbation
Association: gene-gene associations by differential expression of gene A following perturbation of gene B
Measurement: gene expression by L1000 assay

Increased expression (250):
HBB, CXCL12, EIF5A, SFRP1, NPY1R, RARRES1, CDC20, OLFM4, FGF13, PLAT, ZBTB18, SPARC, NID1, FABP4, ADIRF, GET1, TMT1A, SPARCL1, IGFBP5, NRN1, NLGN4X, LMO2, PRDX2, NFIB, TBC1D9,
ADD3, MGP, IGF1, GRIA2, PROM1, REG3A, TXLNA, PBX1, ELK3, TBX3, MT1F, ID1, ERLIN2, TIMM17B, CD302, MS4A4A, FRZB, GATM, LGALS13, SELENOP, SORBS1, NTRK2, RNF167, PLK1, FABP1,
SUB1, PDK4, CFD, MT1E, NR2F1, CD93, DEFA5, CEP170, HEPH, CD320, TFPI, SLC24A3, RTN1, CST3, C1R, GREM1, MARCKS, CLU, ACSL5, METRN, PDE4B, COL6A2, LHFPL6, PDZRN3, AKAP7,
TBL1XR1, ALCAM, GPD1L, MS4A6A, ARHGEF40, SLC20A1, HSPA13, PCDH9, ADCY3, AASDHPPT, CD36, TFF1, SLC25A15, PLSCR4, CPE, CYRIA, THYN1, AXL, GIMAP6, FOSB, GNA11, ACKR3, NR2F2, MSX1, ENPEP,
PON2, KRT7, SERPINA1, MDFIC, UCP2, HEY1, PTPRN2, COL14A1, TSPAN7, SLC26A2, DIXDC1, GOLGA8A, GPA33, RNASE6, MERTK, ANPEP, SPOCK1, APOBEC3B, SAP30, MT1H, IL33, PLN, NCAM1, PAN2, H1-10,
AQP1, ARHGAP29, CCNA2, TLR4, DEFA6, DCPH1, HHEX, FGFR2, APOLD1, MT1G, RBBP4, BMI1, REG1A, ADH1C, RPS6KA5, DACH1, PTPRD, TFDP1, CHSY1, PID1, LZTFL1, PRKACB, VCAN, MFAP5, EFHD1,
CASP2, PRKD3, CARMIL1, PFKFB3, PDE1A, RGS5, SRPX, ISLR, NDC80, ENPP2, DRC9, ADAMDEC1, BMP4, MAGEA3, TNC, CADPS2, TMEM176B, PLIN2, DUT, DDHD2, CSGALNACT1, DEPDC1, FZD6, PDE2A, RRAGA,
GPRC5B, NUCKS1, PBK, TBC1D16, RCAN1, FGL2, CLCA1, PRIM1, INSR, BRCA1, GRAMD2B, OGN, RCN2, PDGFRA, TMEM158, CTNNA2, DACT1, CXCL6, CBR3, CPB1, PLPBP, HMMR, PLTP, COPS7A, ASPN,
ACTB, TAF9B, FGFR1, TMEM50B, TNS3, GAS1, XPNPEP1, HLA-DPA1, TPBG, SUCLG2, CTSK, VWF, FCGBP, MT1M, KANK1, TFF3, WWTR1, APLP2, MARCKSL1, SLC35A5, TYMS, AGPAT5, ADAM19, LOXL2, HLA-DOB,
UGT2B17, ADH1B, CA2, FANCG, ATP6V0E2, CYFIP1, PTCH1, PDLIM3, ITIH5, ALDH1A1, DGLUCY, PCCA, MTUS1, REG1B, CNN3, MDK, NNMT, HMGB3, BHLHE41, C1QB, P2RY14, SLC26A3, ID3, EDNRB, PCSK1

Decreased expression (249):
SSBP2, NFATC3, S100A9, CHAC1, KRT14, CA12, COG7, SPRR1B, KRT16, DSP, CALML3, XIC, AKR1C2, SERPINB2, TIMM22, LCN2, PDZK1IP1, KRT1, NVL, KLK11, FGG, STXBP2, IL32, KRT6A, SLPI,
PKP1, SPRR2B, ASS1, CD9, FABP5, SPRR1A, SFN, CRCT1, FLRT3, ARG1, RHCG, TUBB2A, FBXO11, POLR2D, TUFT1, TPM4, TACSTD2, RFTN1, CRISP3, SCEL, FGA, SPINK5, AHNAK2, MVP, ALOX5AP,
NUDT9, ITGAM, HMOX1, S100A7, HPGD, PERP, CEACAM6, CLTB, LYPD3, ZNF394, ZMAT3, TNFRSF12A, CAPG, HOPX, LY6D, CSTA, BPHL, VNN1, TESC, DDIT3, ENC1, IL1RN, CYB5A, KRT15, ATP6V1D,
F5, DSG1, LORICRIN, CNPY3, PLIN3, FXYD2, BCL3, AKR1B10, PTK2B, PHLDA2, IVL, DNAJB2, SERPINB4, YBX3, PRG2, SFTPA2, FGB, LSP1, STAT3, CDA, CXCL8, PLBD1, SERPINB3, EYA2, KLK5,
S100A11, RSL1D1, PPL, CST6, CYP1B1, FAM30A, RIOK3, IL2RG, MSRB1, CHI3L1, S100A8, FZD5, ATF4, CD3D, AKR1C1, CCL20, SARS1, AKAP9, RPRD2, KLK10, NQO2, KRT2, RIT1, S100A2, IPO13,
NFE2, POLDIP2, S100A12, CD52, SCGB2A1, CDKN1A, DNAJC2, ZNF750, JUP, AUTS2, AAMDC, KRT17, CD1B, HTRA1, NDRG1, DSC1, CST7, CTSV, STC2, ELOVL4, CDSN, RASGRP1, MAST4, NXN, SIX2,
IGLL1, CTSD, MLPH, MICAL2, DEFB4A, MBL2, BPGM, EMX2, CTSA, RHBDF1, EPS8L2, SLC12A8, RCBTB2, ZNF277, KLK13, ABCC4, LTA4H, KRT10, ITM2A, PKD1P1, TUBA4A, DAPK1, ABCG1, RRAS, SFTPB,
TCL1A, CYP17A1, TAGLN2, HAS1, ABCC1, POLR2J2, P3H2, PRB4, NPIPB3, KYNU, SLC2A6, YARS1, PGGHG, NNAT, S100A10, UBE2L6, MAFF, MAOA, KRTAP1-1, MUC5B, H2BC12, STK38, CALML5, ATP6V0C, NELL2,
RAB3B, SLC18A1, TALDO1, DUSP10, RGCC, ADGRL2, PRB1, COG5, CD55, ADAMTS2, COCH, GADD45A, SHB, ADA, ATP6V1F, ATP6V1G1, SMURF1, YPEL5, PPP1R15A, SLC38A2, PRDX1, MYCN, FHOD3, CYP24A1, CD84,
USP9X, BUD31, BPIFA1, BIRC7, TRIM29, POLR2J, KIF1C, CWH43, RRAGC, TGM1, TRAPPC6A, TARBP1, NPR3, IGF2R, NRG1, IDS, ENAH, CD79B, TACC2, MZB1, HACD1, ACP3, CLIC3, BDKRB1
